# Lucat1 Feedback Iav Hsv GSE145449 1

Organism: Homo sapiens
Source: Enrichr library RNAseq Automatic GEO Signatures Human
Set type: genes differentially expressed between conditions of a GEO RNA-seq study

Up-regulated or higher (250):
TNFRSF4, KBTBD8, PPP1R15B, B3GNT5, SVIL, CCL4, PPP1R15A, P2RY1, IRGQ, ELL2, MAP3K8, SDC4, SLC7A11, B4GALT5, HELZ2, CYP51A1, TNFAIP2, MFHAS1, PTX3, TSC22D2, CELF1, RNF144B, IER3, CHST15, RPS6KA3,
ZC3H12C, ITPRIP, OTUD4, C5AR1, VPS37C, EHD1, NAMPT, RELA, PTGES, SIPA1L1, GADD45B, NBN, HILPDA, KLHL21, NOTCH1, NFKB1, ATF4, WSB1, SERPINB2, SRC, TNC, NUP188, DUSP5, ARC, IL1B,
MED15, SLC11A2, PNPLA1, CPEB2, TLNRD1, P2RX7, CCL20, SLC43A2, CHD2, TDP2, SCAF4, KMO, ICE1, NINJ1, BCL3, UGCG, ADAM17, PIM1, ITGB8, DNTTIP2, NFKB2, STX1A, PNP, STX11, SFPQ,
CCL15, MTMR9, LRP12, GADD45G, STRN3, EZH2, RIPK2, PMAIP1, B4GALT1, S1PR3, CH17-472G23.4, MED13, WTAP, AMPD3, FMN1, TNIP2, PIK3R5, UXS1, PIM3, NOCT, CCL2, RIT1, TNFSF9, PALM2AKAP2, LSS,
DUSP10, MICALL1, BTG3, MAFB, AC013444.1, TRIP10, PKNOX1, USP12, CAMSAP1, MAFK, SOD2, EIF5, ZC3H12A, CCL7, AKIRIN2, SQSTM1, FMNL1, ADORA2A, SLC7A5, HIVEP2, MAPKAPK2, CXCL1, C22orf23, EMP3, KYNU,
ZFAND3, SLC6A6, CLCF1, SLC30A1, MXD1, CCL3, STK40, RBM3, GCNT4, CYP1B1, JCAD, STK17A, MTF1, FUT4, TRAF3, IL12B, IRF1, MAFA, SMS, MARCKS, UBP1, ACSL1, JUN, ANKRD33B, CLK1,
RUSC2, GCH1, MAP2K3, SRXN1, ERN1, SNX10, ADM, EWSR1, TMEM132A, SERPINB9, ABC7-42404400C24.1, SIK3, IRAK2, TMEM158, FAM107B, SLC2A6, MED13L, LONRF3, RRAD, ECE1, BID, RHCG, ETS2, DUSP1, CD83,
TLE3, NUMB, PFKFB3, ICAM1, DTX4, MAPK6, DUSP4, TRAF1, MFSD2A, RP11-465B22.3, CDV3, RELB, OXSR1, SGTB, GCLM, PLAGL2, PTGER4, JARID2, STX4, ITGA6, AGO2, ACOD1, TP53BP2, FNIP2, ULBP1,
AC013461.1, RRN3, SOWAHC, LOC102724594, SNN, SGPP2, RILPL2, DOT1L, TNFAIP3, TRGC1, GRAMD1A, MSC, CSF2, IL7R, GJB2, CXCL8, DENND5A, DDX21, SAP30BP, THBD, PI4KB, SLC35F2, CSNK1D, BTG1, CCL8,
BIRC3, SOCS3, CEMIP2, DRAM1, FABP3, TRIM36, N4BP3, RC3H1, ELOVL7, NPC1, NFAT5, TRIM25, HEY1, PTGS2, TICAM1, PPIF, TNIP1, FBRS, TNFAIP6, SGMS1, BRD2, CSF1, IL7, IL6R, PSEN1

Down-regulated or lower (250):
RELL2, STK38, PSMD10, PSMB8, ST6GAL1, CMTM1, CASP8, SNRNP25, AL513122.1, OSGEPL1, GIMAP8, GOLPH3L, BOLA3, MXI1, MR1, AKIP1, TMEM14B, SDHD, MORN4, SUOX, STRADB, DIS3L, ESPNL, LMO2, RHNO1,
ARMC10, PREPL, MIS18BP1, ISCA2, FUT8, REM2, CTSB, PPP1R7, TMEM231, FOXQ1, NIPAL2, COX15, ZNF709, ADORA3, MAT2B, UBE2L6, SUCLA2, ATP7A, SCRN3, GFM2, ZBTB14, DSN1, RTKN, CHPF, ACSS2,
PPIC, ETHE1, BIVM-ERCC5, CD2AP, ATG4C, PIGN, CRABP2, GCNT3, LMAN1, IFT38, CASP10, IL16, FRAT2, GBA1LP, FIBP, TMEM258, DBT, FAM86DP, ABHD3, FGD3, SKIC3, MBNL2, PSME2, GUCA1A, SH2D3C,
THOC3, PTPA, MSRB1, TCTN3, CDK5, RABEPK, PCOLCE, MYCBP, PPIP5K2, GALE, PEX1, ARHGDIB, CBX1, COPS7B, PRKACB, ENOPH1, UBD, HMGN1, CXCR2P1, VPS45, DARS2, PEX11B, FZD2, LRRC8D, MAN1C1,
MYCL, FCHO1, RWDD2B, PSRC1, MCM5, CASP2, ZNF252P, DNASE1L3, KLHDC3, FOCAD, HYOU1, NSL1, GIMAP7, AP1S1, PLA2G4A, NEDD8, NARS1, ZNF763, IRF3, CNPY2, COA5, AGFG2, SLX1A, WDR54, AKAP5,
SEC23B, HAAO, BIVM, ZNF69, ARHGAP18, ACOX2, TGFBR2, IARS2, ENPP4, DPY19L1, EHMT2, RNF181, ABHD16A, PDIA6, LDAH, LDHB, FLI1, CKLF-CMTM1, NDUFB6, BLTP2, FUT7, HDDC3, PGPEP1, TMT1B, UQCRQ,
ATP5PB, LMBRD2, TMEM263, PNPO, RNF170, AP3M2, MPG, PIH1D1, GALK1, LRP11, LAMTOR2, ZNF253, TMEM86A, TRIM32, BABAM1, VPS26B, COG4, PPARA, AL513523.2, CUL7, GIMAP6, COPZ1, PSPH, CRELD2, LY75,
MYL6, CRYZ, TMTC4, IMPACT, AL513523.1, BRI3BP, CIAO2A, MYL12A, COX6B1, NFE2, ZBTB7B, GTF2A2, LMAN2L, CETN3, THYN1, ZFP90, MDH1, OSBPL7, MLEC, APEH, ACOT7, NLRX1, AP003419.11, SNRPA, PDK4,
MYOZ1, PCBD1, NDUFB3, SIGLEC10, ZNF780B, CALR, SAXO6, CHLSN, ALDH18A1, GIMAP1, AMPD2, CAMK1, RGS14, RWDD2A, GIMAP4, PGM2, CCL22, ERLEC1, ZHX3, RCN2, JKAMP, PDIA4, SIGLEC7, OTULINL, KIAA1755,
POGLUT3, STYXL1, ATP5MC1, GIMAP1-GIMAP5, TBCK, TMED10, ZNF287, MKS1, COX14, MTMR4, ETV5, MEA1, NAA40, ZNF658B, SLC27A3, CDK2AP1, FAR2, PLA2G12A, PRIM1, UROS, TMEM141, IRAG2, SIPA1, DNAJC12, ABHD10

Study: GSE145449
